CRCGN016_MCF10A.WT.HP_24H:B05
Homo sapiens, Harmonizome dataset Carcinogenome Chemical Perturbation Carcinogenicity Signatures

DMSO perturbation at 24 h in MCF10A.WT.HP (Carcinogenome)

Set type: small molecule perturbation
Association: gene-small molecule perturbation associations by differential expression of gene following small molecule perturbation
Measurement: gene expression by L1000 assay

Increased expression (9):
- UBQLN2 (ubiquilin 2)
- CERK (ceramide kinase)
- CNPY3 (canopy FGF signaling regulator 3)
- UGDH (UDP-glucose 6-dehydrogenase)
- TCFL5 (transcription factor like 5)
- STK10 (serine/threonine kinase 10)
- YTHDF1 (YTH N6-methyladenosine RNA binding protein F1)
- UCKL1 (uridine-cytidine kinase 1 like 1)
- ELAC2 (elaC ribonuclease Z 2)

Decreased expression (14):
- OXA1L (OXA1L mitochondrial inner membrane insertase)
- ENOPH1 (enolase-phosphatase 1)
- PCNA (proliferating cell nuclear antigen)
- TRAPPC3 (trafficking protein particle complex subunit 3)
- BASP1 (brain abundant membrane attached signal protein 1)
- FUCA1 (alpha-L-fucosidase 1)
- DHRS7 (dehydrogenase/reductase 7)
- DYNLL1 (dynein light chain LC8-type 1)
- PPP2R3C (protein phosphatase 2 regulatory subunit B''gamma)
- ATP6V1F (ATPase H+ transporting V1 subunit F)
- CALM2 (calmodulin 2)
- MPV17 (mitochondrial inner membrane protein MPV17)
- MPV17L-BMERB1 (MPV17L-BMERB1 readthrough)
- MSMO1 (methylsterol monooxygenase 1)
